Organism: Homo sapiens
Source: Harmonizome dataset CM4AI KOLF21J CRISPRi Gene Perturbation Atlas
Set type: gene perturbation
Association: gene-gene perturbation associations by differential expression of gene A following perturbation of gene B
Measurement: gene expression by RNA-seq

Increased expression (1000):
LRRC27, DLEC1, GOLGA8R, BTG4, SLC17A6, CHMP4C, LIF, ADRA2C, TEX22, CEND1, ALOX12B, ACSS1, MEPE, HFE, DAGLA, ZNF419, RASA3, KCTD15, CALY, CDH22, FLRT1, CPXM1, LRRC4, EPHA3, ARL9,
SERPINI2, CYP24A1, FBXO41, TGFB1I1, ALS2CL, IL1A, ABHD12B, HPSE2, C19orf44, CRHR1, RSPH10B, CAGE1, POLR3B, SLC52A3, CAMK2A, HOGA1, KIF6, NAALADL1, ETNPPL, C11orf91, PLBD2, ZNF541, CNTROB, ZNF365, ACE,
ME3, CYP46A1, BANK1, GABRE, NGFR, TRDMT1, FCN3, SULT2B1, PRNP, WDR72, FZD8, PTGDS, ZNF823, HARS2, PARP15, C22orf23, FRMPD1, SDSL, ANXA1, SLC38A11, TFCP2L1, SSPN, CD36, MAFK, MAFA,
MAFF, RCN3, RHOV, RUMY2, SNAI3, ENG, MIXL1, TXNDC11, TEN1, DCLRE1B, SPAG1, DSCAM, ABCA2, TNFSF4, TPPP, PLXNA3, TCEAL1, TMC7, PGBD4, LGALS8, TUFT1, COLQ, GNAZ, PLEKHM1, RUMY4,
ABI3BP, GPATCH3, S100A2, ZNF343, DPPA5, ZBTB32, MX1, CA10, LEFTY2, ARRDC4, MBTPS2, PCDH9, SLC2A11, ADAMTSL3, CA3, TRPV2, ADGB, SUSD2, SLC23A1, FBXO8, HECTD3, ASPG, OPRL1, MED18, EML6,
BMP8A, AADACL3, SLC25A44, VPS11, PZP, SLC4A9, CDNF, C11orf52, HGF, TTC21A, SLC16A11, JUNB, DYRK1B, AGMAT, KNG1, RAB9B, LOC102723564, ADAMTS4, PROKR2, PARP9, CSRP1, PDE6G, TGFBR3, UPK3A, GJA5,
MYT1L, ZNF517, DPF1, SPSB3, SCRG1, MLLT6, PCDHA5, NKX2-6, PTPRH, TNFSF13B, C3orf80, CHPF2, ICOSLG, CBLN1, CATSPER4, PTP4A1, TMEM238, S1PR5, FLT3LG, PLCB3, PRR14, C19orf47, NAIP, PABPC5, ABHD15,
ARMC12, GPR82, CNTN3, OSTN, ADORA2A, SMTNL1, CMKLR1, DOK4, BDKRB2, ZNF600, TMPRSS2, GTF2IRD2, PLCZ1, STMN2, PUS10, DPY19L2, MAP3K14, PSPN, MELTF, IRAG2, RUSF1, UTP25, ELAPOR1, CIAO3, NIBAN3,
GGTA1, RIPOR3, MATCAP1, H4C9, PEAK3, C10orf143, DNAAF19, LASP1NB, NOTCH2, BLVRB, GIT2, ZNF484, PEX6, FAM114A1, TSPAN12, IPMK, AGAP4, NPFFR2, CALML4, ABCD4, PGM2, PIGC, ANGPT2, LYRM7, CNMD,
DPY19L3, C17orf75, NUMB, FHL2, MRC2, ISY1, PRSS8, TULP1, MBNL2, MRPL44, PUS3, YOD1, SAV1, TAF1, CLU, MRPL42, DMAC1, RPRD2, TTLL5, NCBP2, VBP1, MRPL47, NFYB, SUMF1, SOHLH2,
CHST5, ART1, ART4, CRTAM, CFH, GSDMA, OR52N4, LRRC26, GCNT3, GOLGA8M, GOLGA8K, GOLGA8J, GJC2, EVI2B, SLC18A1, SLC17A7, SLC17A2, TEX29, SMPD2, PDE11A, CCDC78, CLEC18B, LMX1A, OR6V1, MGP,
CPN2, OTP, TIMP1, C4B, MEIS1, PLA2G2D, OR2C3, OR2C1, REG1A, HDDC2, C11orf42, GPR142, FOXF1, RBPJL, INSL4, KLHL10, ROS1, NBPF20, TPD52L3, USP9X, KRTAP10-7, LY6G6D, MYLK3, OR10S1, CLEC1B,
CCNI2, DCD, SH2D1A, TCAP, RFPL4A, RGS8, PSG8, PSG6, PLCD4, PLCD3, IBSP, OR4D1, FANCL, IGLL1, TYMP, CTSE, PENK, OTOP3, PRSS38, TP63, TPTE2, TSPYL6, NTN3, IFNA21, DEFA6,
DEFA5, DEFA4, DEFA3, MAGED4B, GSTA1, GSTA2, GSTA3, SIGLEC14, GDPD3, FCRL2, FCRL6, PIP, LSMEM1, RIPPLY2, IGSF6, ITGB6, FGR, FGB, TAAR6, TAAR1, TAAR8, PRR30, PRR35, HLA-DOB, OR51S1,
HK3, SAMD7, LRRC15, SPATA9, ZNF843, ZNF333, KRTAP17-1, GTF2A1L, UNCX, LRRK2, RAB40AL, PDZRN4, EMILIN1, GRIN3A, HRCT1, TEKT1, SEC14L5, ISL1, MROH7, DSC1, BCO1, PLEKHN1, SYNPO, TAT, OR52K1,
OR2L3, P2RY11, P2RY12, CT45A10, GEM, PCDHGA8, C22orf42, ENTPD8, CGB7, ZNF735, IRGC, TRIM54, CLEC4M, CLEC4C, TCP11X2, MEFV, CD5L, SPATA4, FRAT1, C11orf16, SERINC4, HOXD1, HOXD3, OR2AK2, WFDC1,
ERICH6B, RNASE11, KLF5, KLF2, RTBDN, PRAMEF12, PRAMEF11, OR5H15, CYP2A6, OR7E24, SMIM23, PTGIR, CTAGE4, S100Z, CXCR3, CLRN2, IFI44, OR9A2, HHLA2, AQP5, KCNS1, THTPA, PIH1D2, GRK1, RSPH10B2,
SERPINB10, SYNE3, TNF, HCRT, USP17L22, OR5AU1, ZBP1, NLRC3, SUPT20HL1, OXGR1, SLC13A1, OR10J4, ERICH5, ERICH3, RBMXL2, IGFBP1, ZNF8, KRTAP24-1, KRTAP19-3, AVPI1, RSAD2, ABCG8, SLA2, TSNAXIP1, KCNK9,
SEMG1, CCL27, ALPK1, ENDOU, TP53AIP1, VAX1, C22orf15, DUSP28, MBOAT4, HP, HS3ST6, PHOSPHO1, ZP2, MPZL2, FEZF2, SLC40A1, KRT16, KRT14, KCNC2, OR3A3, PLA2G4A, GNG8, ZNF471, KPNA2, GPR50,
OR14K1, BPIFA1, RUFY1, AGR3, ACSM5, ACSM4, ZNF385C, ABHD1, FAM47C, TMIGD3, SHOX, CSF3R, ALOX5AP, ITLN1, ZXDA, LPAR4, LIMS3, OR51F2, SCN3A, PAQR4, NR2E1, SLITRK2, OR2AP1, DCSTAMP, OR1J1,
CCDC28A, KRTAP10-5, PATE3, RNF224, FGF10, GPBAR1, CYP2C19, RERGL, COL22A1, CYP2J2, CLCA2, APOL6, APOL5, APOL3, TRPM1, PRAP1, RTN4RL1, KCNH6, KCNH3, MSLN, MAGEA10, PTPN6, METTL24, SPNS3, OR10G6,
OR10G8, COL12A1, TAS2R42, OPN1SW, ANGPTL3, KCNK18, KCNK15, GPRC5D, TMEM213, TMEM210, OPN1LW, TNMD, CLNK, OR51I2, MEIOB, RAB7B, STOML3, POLM, AOC1, ZNF394, LPO, ASCL3, DEFB128, SLC25A28, ZBBX,
NEUROD2, NRGN, C14orf180, MRGPRX1, TMEM52B, CD34, R3HDML, ORMDL3, CD3D, CD3E, FCGR3B, ALDH1A2, EYA4, CYGB, RASGRF1, TMEM184A, HOXB9, HOXB2, OR4C46, TWIST1, DHRS9, GPR78, SMCO4, TPRX1, WAS,
RNASEL, RNASE8, FGF9, FGF7, FGF4, SGCG, CNDP1, NPB, NPS, TECTA, DNAH2, KRTAP5-7, ATAD3B, NR4A2, SLC10A2, SLC10A5, PNLDC1, OR56A5, ARHGEF28, CFAP58, EVPL, RTP5, NMUR2, S100A7A, MPP4,
SPACA7, STK31, CYP7A1, HMX2, ATP1A4, TMC8, RAC2, VCX, PRAMEF5, PRAMEF1, CLEC14A, GALR3, PTGS2, BMP3, RASSF9, RASSF6, CHD5, MPO, CORO6, IL2RG, BHMT2, MUC20, C1GALT1C1L, WNT8B, NPIPA8,
FERD3L, S100A5, S100A3, TUSC1, OR1D5, GMNC, DLL4, DRGX, KIF2B, TMEM89, PCGF1, GAGE12H, TAF1D, CRP, OXCT2, SPP2, CCT6B, OR1L8, OR1L4, RPL3L, PTGER3, OR13C2, RAPSN, CXCL8, NRROS,
SPATA31A7, F8A3, SPRR1A, SPRR1B, DEFB106B, ANKRD34C, UNC45B, SLC9C2, BRS3, SERF1A, SP7, ACTBL2, GIMAP5, ADAD2, PBOV1, WLS, CCL3L3, FAM86B2, SSTR5, SSTR4, TSEN15, AKR1C1, MUSK, MT1HL1, OLFM4,
ASB17, MSC, COL8A1, OLIG2, PAX2, PDE7B, DSG3, DAPP1, LRRC52, LRRC56, WT1, OSR2, PDZD7, PDZD9, OR10A3, UMOD, CLEC19A, CRISP2, RASA4B, TGIF2LX, KRT28, KRT20, KRT24, HYAL3, PNMA3,
NCF2, HORMAD2, CYB561D1, PKP1, ELMO3, OR5K2, PLXDC1, OR4K14, DCAF4L1, UGT1A7, MUC2, CD40LG, MAGEA1, EPS8L3, SPINK4, RSPH6A, CD200R1L, OR4F17, FCGR1A, SERPINA12, SDR9C7, OR7A10, DUXA, CTRL, SIGLECL1,
ROBO4, SLC26A1, SLC26A9, MAGEB18, PROKR1, ZNF503, EQTN, TIFAB, NECAB2, TNFRSF13C, SSX4B, LILRA4, LILRA2, KLRC3, KLRC2, KLRC4, CYP11B1, TSHB, CD274, IL4I1, TMPRSS11B, TMPRSS11D, FRG2, SIX3, EIF2B5,
SMOC1, LYRM1, HABP2, SLCO1B3, COL19A1, GPR6, HNF4A, PDILT, FABP9, PRLHR, KLHL35, P2RY6, GUCA1C, SYCP2, ARHGDIG, ARHGDIB, CES1, FFAR3, TBX21, FRMD7, TAS2R38, NKX3-2, ZNF597, CPNE6, RS1,
CTBS, CD300LG, HDC, ACTL8, ACOT1, SECTM1, SLFN14, CAPN12, NKX2-5, OAS3, OAS2, CCIN, CCDC81, REG4, PTPRC, ARL5B, PCDHB16, APCS, TUBA3D, DEFB1, VIP, VIT, MAGEB1, IRF8, SNX21,
PANX3, FGFRL1, SLC25A18, FOSL2, VSX2, FAM43B, OR7C2, OR7C1, OR6C4, MEDAG, CLIP4, OR8D1, GLYCTK, CKM, SLPI, IDO2, LDHAL6B, ULBP1, OR2AT4, CYP3A7, CYP3A4, LRIT1, ACP5, CACNA1S, OR1N2,
DNASE2B, HAPLN2, RNF212B, TLR6, TLR5, BHLHA9, DEFB104A, APOBEC1, KLRF2, PRRT4, AMY2A, OAF, PLEKHD1, RASAL1, CCDC121, CCR8, CDKN2C, XAGE2, CACNG4, PCK1, SAA1, C2, SOCS3, ARHGAP15, GPR132,
MFRP, GDF7, COX8C, SLC35A2, ASIC4, ABCB11, HCFC2, MOV10L1, ZNF688, OR2L13, PRG4, LTB, CCDC42, ZG16B, OR10C1, SDR16C5, NDP, OR7D2, GATA1, HNRNPCL3, F5, TAF1L, HTR3B, BAALC, ZNF705B,
VSIG8, VSIG4, IMPG2, LY6K, OR51M1, CFC1, OR52E2, XKRX, GRAP, WNT16, FOXC2, PELI3, SRPK3, ASB9, IL38, NEURL2, TMPRSS6, ABCC12, ANO3, RSPH4A, SLC2A9, SMLR1, CEACAM8, PDC, OR2T7,
OR2T2, STMN4, OR51E2, TCERG1L, RHCE, HTRA4, POTEB2, VGLL1, CYP21A2, COL24A1, GPR33, GPR34, ADPRHL1, CAPN9, SOHLH1, LCE3A, C1orf74, ROPN1B, ROPN1L, MCHR1, RPL10A, BGN, MT4, SLC7A13, PHF24,
RIOX2, STING1, STYXL2, CCDC9B, SEPTIN5, TAF11L12, TAF11L13, PMIS2, MINAR1, MARCHF10, ACOD1, PLPP4, KASH5, GBA1, CPLANE2, TAFA3, TEKTIP1, IRAG1, DIPK1C, ERFE, RTL3, SPDYE9, CBY2, PPP1R2C, H2BC14,
H2AC18, JHY, FAM90A10, TEX44, GSTT4, TENT5D, MEIOSIN, CFAP276, IHO1, DEFB131A, CCDC188, GSG1L2, CIBAR2, LHFPL7, POU2AF2, MINDY4B, OR52P1, SMIM35, H3C14, C20orf204, LOC124902436, LOC124903233, LOC128125822, LINC02798, H2BK1,
DRC3, LNCOG, MAP3K4-AS1, LRRC8C-DT, LINC02268, TEX51, KDM4F, OPN1MW3, FAM90A7, KPLCE, EPCIP, OR2B8, SPATA31F1, OR5BS1, OR56B2, SPMAP2L, CSNK2A2IP, FAM90A12, FAM90A24, SPATA31G1, GOLGA6L24, SCPPPQ1, CATSPERH, SPADH, LOC107986768

Decreased expression (635):
CUL9 COASY SLC35A4 MISFA SCRN2 SCRN3 CRYGD FKRP TSPAN9 SCNN1A POLG LMNA PYGB KCTD10 EVC2 LRRC3B TRIML2 ZBTB20 FAM81A SEL1L EPHB6 PHF1 SYT11 BIVM ZNF552
ZNF615 A2ML1 RPS6KA1 FOXO3B SIRPA CEP131 TMEM143 RHD PCDHA10 RNF123 ZNF440 DZIP1L MAPK7 ZNF224 DOHH PHF11 C9orf40 NBPF1 SPRY3 CPE SMAD9 MUS81 UNC93B1 IL1RAP MPV17L
NSMCE3 TMSB15B ASAH2B ZNF71 MYCL REEP4 FGF19 NEDD4 AMOTL2 ABCC10 ACBD7 TRMT9B VPS18 HEMK1 LINC02983 P4HA3 SH2D5 ZNF711 ATP10D CFAP300 LRCH2 CCDC61 BRME1 FAM162B SETDB2
BCS1L RNF40 ODAD4 DCDC2 POMZP3 MOB3A HERPUD2 C1orf50 TSC22D3 DMPK RCBTB2 PIGW ANKRD34B COLGALT2 DDX49 CDC42EP4 FER1L6 CC2D2B FANCF WDR91 ALKAL2 TXNDC16 ITPR1 POU2F1 FAM120B
POU3F1 SACK1D RPGRIP1L CSK MRPL1 PTPA HNRNPUL2 TIMM13 EIF5A HNRNPA2B1 HNRNPA3 NRARP MIOS DCTN5 REV3L POGLUT1 ZNF354A DPM2 CDKN1A STPG2 TLCD5 NAB1 NSUN3 MPP7 SCRIB
ARHGEF2 PRXL2A FAM222B TBC1D19 MTFP1 ZBTB35 TMEM182 PLEKHG1 TMEM35B ANAPC4 LYSET STOM POLK TMEM116 NCSTN NSDHL UMPS TRIAP1 STX16 STK24 SETX PROM1 INTS4 ARL8B PPP1R8
CSTB MRPS17 HINFP B4GALNT3 FMN1 NDUFA2 SLC9A7 UBE2F TCERG1 SLC9A8 PMF1 CILK1 KATNIP RASL11B TMEM268 ITGB8 RABGEF1 COA6 ARSB TRABD2B BRSK2 CTSD SNX4 MORN2 UBXN6
EMB PDPR CORO1B LCTL NACA NAA30 MTERF4 SEMA5B CENPP ENTREP1 ZSCAN21 MTHFR EXPH5 PPP1R16A HDGF FAM135A PEX26 PRXL2C CAMSAP3 TACO1 CTPS1 RNF135 ADARB2 ZNF81 CFLAR
MON1A PDE4DIP TRAPPC5 BEX3 ALCAM RUBCNL DHCR7 PHLDB2 RGPD2 C12orf56 PAM16 PARP16 MTMR10 ST3GAL3 LRRC14 ST3GAL5 RTL6 LIN7C DMC1 EIF2AK1 GJC3 KMT2D ZSCAN5A VPS13B ZZZ3
CAPN15 CTR9 COBLL1 MADD LTBP4 SLC25A15 ADA PANX1 FBXO11 GGA2 GGA3 ZDHHC18 SRSF1 RLF IPO11 STK40 BLACAT1 ABCE1 BCAP29 GMEB2 ZNF16 MVP PDE6B SNRPN ZNF746
APOOL PRMT1 MTBP TRIM62 ALG2 UQCC6 NOTCH3 POLR2K TPD52L1 STXBP1 CACNG5 PEX13 ALDH1B1 STXBP2 SLC16A2 ENY2 SLC38A7 SREK1 SLC35F6 FDXR FDX1 RHOBTB3 FBXO44 DIS3L EHD4
LSM1 ERI2 WFS1 ZDHHC7 SETBP1 HYAL2 ADCY9 CYFIP2 HLA-F MTLN PNISR ATP5ME MOXD1 SHROOM4 SND1 ACAD11 FADS3 PAQR8 IPO5 TMEM42 GRAMD1A ZFPM1 AP3M1 FKBP7 ABHD5
TSEN34 MSTO1 GPR141 TOMM7 CLHC1 LRIG3 NIBAN2 PRKAR1A TMEM65 REEP2 PIK3R2 SLC8A1 TRPM4 DHODH NAT14 ZNF620 COMMD4 CD276 PCIF1 JMJD6 ACADVL NEK5 FYCO1 MRPL40 CHST8
ACBD4 KCNQ2 ZNF813 STAT6 FOXH1 GULP1 TM2D3 SPIB GBA2 TBK1 AHCYL1 EIF4E3 MPV17 SLC2A1 TMEM186 DAPK2 ARNT2 HDAC4 CTNS RARG KRT10 RNF111 NHERF1 SMIM10L1 ARSK
EMC1 DENND2A IDH3G SDC2 ZNF566 SECISBP2 SNAPC1 SNAPC4 MICB CTIF GALT STRBP ACAD8 CENPI MEMO1 GPAT4 SPPL2A SP3 TCEAL3 H1-4 STK38 DIPK1A KIAA0753 SIGMAR1 MAPK9
ZBTB26 ZNF260 ZSWIM9 TMEM131 TET1 GIT1 VPS33B EGLN2 ZNF267 NAXE PILRB LOXL2 AFAP1L2 KIRREL1 RO60 SPIN3 FAM110A SPATA2 NOL12 MRM3 GPSM3 GPSM1 GTPBP10 SCAMP5 HTR1F
THY1 QTRT2 PKP2 CTNNBIP1 GPN3 SMNDC1 VHL TEAD4 PTPRM DNAJC24 GPS2 GGA1 ZC3H7B NPRL3 U2AF1 POLR2H DNM1L CNST IFT43 INPP4A SDHD TUBB LINC02610 OTOG PIGH
CCNQ HIP1R HTRA2 EFNB3 H2AC12 ZNG1E CAPN2 COL13A1 AGA RAB37 NEURL4 SYT12 COMMD9 FNDC10 C17orf67 SP110 ZNF684 RNF26 ZNF613 TUBG2 XPA HFM1 SETD7 TTC31 MAN2B2
CEP72 PPP1R1C STRIP2 ADAMTS8 ECM2 B4GALT3 HEXIM1 TMEM216 THAP7 SENP3 INA SPP1 POLR3GL LIPT1 SERPINF1 NECAP1 SUSD6 NAGA ASPN OSGIN2 TCP10L SLC29A2 KLHL15 HSD17B6 PC
NFATC4 MAP9 PLD2 RWDD2A STAM2 NR3C2 TRO NIPAL1 TSPAN10 SRC IL18BP C3orf52 COPS7A UBQLN4 LPCAT4 SCX RTN1 SERPINI1 DBR1 KMT2A RAPH1 IGFBP4 TUBGCP3 WDR75 DBF4
CAMLG UCHL1 HIVEP2 ATRNL1 ZSCAN18 HACL1 ABTB3 HS3ST4 RYR1 PHB2 MRPL52 DCAF8 MIX23 LIFR UST KXD1 DAP3 CPT1C GNL1 KRCC1 MTA1 NR2C1 ZNF418 POGLUT3 CCDC107
C19orf33 SNX10 ZFP30 KCNB2 IPO4 PALB2 PREB RCBTB1 SFT2D3 IDS PLXNA1 KRR1 KLF3 EEF1AKMT4 RRAGD MKLN1 MRTFA PDE7A CD99L2 NUP50 CTBP2 RMND5A ZNF512 INTS8 SLC2A13
DMTF1 RALA USP44 IARS2 HNRNPL NUTF2 RAD21 COTL1 SLC7A1 ADK EHBP1 NETO1 ANKS1B RCN2 KYAT3 ERC2 RICTOR OLFML3 SPSB2 H2AC6 ZCCHC2 MPC1 KMT5A CDKN2AIP WHRN
POLR3F TBC1D10B KLHL2 UBE4A DTNBP1 INTS1 IFT122 EPHX3 NUDT7 MYADM VAMP4 MLST8 TARBP2 SMAD7 C4orf46 ALDOA ORC4 KSR1 TOX4 ARHGAP39 ATF4 LRRC8D DTNA CHORDC1 PDCD4
BCAR1 RBBP6 HDGFL3 ARHGAP44 ATXN7L1 MTCL1 MYCN RPL24 MTX1 TSEN2 SMAD2 NUP160 GTF2H3 SBF2 EHMT1 SC5D SMARCAD1 RAB11FIP4 SLC1A1 KAT6A MTMR14 COL4A5 TRIM22 TBCK ST6GALNAC3
XPOT CFAP97 DCAF7 ROBO2 LRRC8A UBE2L3 XPO5 POLR2D NEGR1 RBM4

Gene list: PDCD11
programmed cell death 11. PDCD11 is a NF-kappa-B (NFKB1; 164011)-binding protein that colocalizes with U3 RNA (MIM 180710) in the nucleolus and is required for rRNA maturation and generation of 18S rRNA (Sweet et al., 2003 [PubMed 14624448]; Sweet et al., 2008 [PubMed 17654514]).[supplied by OMIM, Oct 2008] (NCBI Entrez Gene Database, 22984)
